Vertebrate Pcf11 Full-Length Chromatin-Bound GSE122708 3
Homo sapiens, Enrichr library RNAseq Automatic GEO Signatures Human

Study: GSE122708
Set type: genes differentially expressed between conditions of a GEO RNA-seq study

Up-regulated or higher (250):
BIRC3, PSMD10P1, RP11-308D16.2, RP11-124L9.2, RAB26, ACCS, RP11-697N18.1, SCN8A, COL27A1, PKD1P5, NME7, COL9A3, KIAA1328, APOLD1, RP11-1212A22.1, DDX60L, ANKRD18CP, SETD5, RAD17P2, COL4A6, ULK4, MTND4LP18, DNHD1, PPP1R26P1, KRT23,
RP11-451F14.1, RP11-176H8.1, B4GALNT4, KRT18P31, ZNF471, VEPH1, FCRL5, MAB21L2, PDXDC2P, ANKRD36B, ANKRD36BP2, RAD51AP1P1, WDR44, NLK, SOCS3, CTD-2339M3.1, ATG16L2, RP11-5A19.5, GOLGA2P5, CYP46A1, TRPM3, VMP1, RP11-726G1.1, FBXO15, MCRIP2P1,
HHLA1, RPGRIP1L, RYR2, DNASE1L2, AHRR, MEIS2, FILIP1L, ATP8B4, B3GALT2, BRINP3, RASEF, OFD1P17, PCSK5, FAM228B, AC013444.1, E4F1, ITGB8, ANKRD30BL, PLEKHG5, OSBPL6, MT-ND4, SLC1A1, PKD1P1, LRRC14, PRSS53,
KMO, TBC1D8B, MAPK8IP3, AL589743.1, REXO1L1P, SOD2, FNDC3A, PARD3B, AC156455.2, RP11-192H23.4, GUSBP1, SMG1P5, ISL1, ADAMTSL3, CTC-295J13.3, PTMAP4, SMPD3, RP11-958N24.1, EME2, SPINK9, ASTN2, BRICD5, IFIT3, MAMDC4, MAPK6P3,
PLIN4, CPNE7, TBC1D8, MTND5P26, MAB21L3, AJM1, ZNF493, RPL17P25, TFPI, MBNL2, RP11-536C10.3, SYT15, SPTLC3, LMAN1L, CD163, ZNF692, FRK, SFT2D3, NPIPB9, CCDC122, PCDH15, NIBAN1, RP11-248E9.1, HORMAD1, ACBD6,
PKD1, TTLL3, MROH1, PPL, RPAP2, ZNF267, PGM5P2, PZP, OPLAH, IQSEC3, TLL1, SMG1P1, ADARB2, MC1R, XAF1, AP000705.8, AC007899.3, DDX60, ADAM32, NPIPA1, KCTD12, PARP10, EPM2AIP1, ANKRD11, MIPOL1,
TRAPPC3L, AC090094.1, ALPK2, TLE4, LUC7L, ERAP1, MYL5, CCDC78, RP1-169K13.3, HTN3, SNX18P12, C3, EEF1A1P4, RP11-823P9.3, GPC5, ANO2, TMED11P, SLC7A5P1, DNAH17, AC007000.10, SSBP2, SCD5, CNTN1, TNIK, EPC1,
MAP3K8, IFI44, OTOGL, METTL21A, PILRB, NPIPB5, PAX8, BCHE, CMAHP, ANXA2R, CNTNAP4, MUC16, AC008565.1, RP11-731C17.1, RP11-30L15.4, NLRC5, ZNF442, CTD-2015B23.2, SPDYE1, VWDE, SMG1P6, TMEM212, TJP3, IL17REL, COG5,
ZSCAN30, SLC35G2, MXRA8, PTPRR, HNRNPRP1, GRIP2, AKTIP, INTU, CHTF18, RP1-37M3.8, ZNF91, RP11-317B17.4, LMTK1, RHPN1, KCNV1, PZP2P, RIMS1, PIEZO1, RNF212, SMG1P3, SFMBT2, STK11, ADAM22, LPAR6, C5AR2,
MKRN9P, RP11-20I20.1, POLR3E, RIGI, NOPCHAP1, CREB5, SLC38A6, GIGYF1, PLD1, PKD1P6, LINC02898, AC003989.4, RP11-601H16.1, NPIPB3, PABIR3, TRIM56, SRD5A1, KCNQ3, CDH12, MME, SLC6A14, A2M, KIFC2, PLEKHH1, NALCN

Down-regulated or lower (250):
PGRMC1, SLC7A5, RPS27A, NRAS, MAL2, ATP7A, VMA21, SLC39A9, PGM1, RPL7, ID3, PSMA5, RPL9P8, ODC1, RPL17, CCNI, CLIC1, H1-5, EEF1A1, NUS1, TXNDC5, WWTR1, WDR6, RPL18, PTGFRN,
ATP6V1A, STOM, DDX6, CD24, DDB1, CREBL2, PGAM1, YWHAQ, CYP51A1, MAPK9, HPD, CANX, DAG1, RPS4X, H1-2, KBTBD6, PTMA, RPS14, PSMD2, MAPKAPK3, PSMB4, PPP1CB, SLC30A1, BLTP2, HSP90AA1,
PLLP, TUBA1B, TOMM20, PLS3, GLO1, GNS, HS2ST1, ZMPSTE24, NDC1, H2AC13, MTDH, ARL6IP5, TM9SF2, RPL15, MTPN, HINT1, TMBIM6, SEPTIN11, POFUT1, GNAI3, TM4SF1, NDUFA1, RPL7A, FAM168B, PLCG2,
ACTR2, GPD2, DHCR24, SYPL1, EIF5, ABCD3, TMX4, SLC39A14, SERBP1, ATP5F1B, SRGN, RCN1, LRRC59, GSTM3, AGL, MRPL14, C8orf33, SELENOF, TXN, ATP5PB, NRSN1, CHCHD2, PRKD3, CPT1A, BPNT2,
RPL5, HDAC1, ILF2, COPZ1, SLC35D1, M6PR, KDELR2, B4GALT1, AK4, RPL9, RPS5, TMX1, GHITM, TRAM2, UBE4A, SLC16A1, H3-3B, G3BP2, PSMD13, RPL35A, H4C11, PDK3, EML2, NME1-NME2, PLP2,
RPS20, PCYOX1, EIF5A, LMAN1, RPS13, SLC44A1, RIMBP3C, SLC2A1, CTNNB1, MAPK4, MAGT1, P4HB, S100A4, PPT1, TMEM123, CHP1, PPEF2, GSR, ATP5MF, MLEC, ZMAT3, RPS6, EEF1G, SSR1, RDX,
PHB2, TSPAN7, TMEM14C, MAN1A2, CALU, CSDE1, LGR4, HOOK1, RPN1, CCT6A, CD63, PRDX3, GLRX5, LAPTM4A, PSMA4, TMEM33, PGK1, RPS10, PDIA6, RPL8, VANGL1, PRDX1, SMARCC1, MYL12B, RHOA,
LAPTM4B, RPLP0, COPB1, COX6A1, SCARB2, TFRC, H2BC11, RPL4, RPL26, EXT2, ATL3, ATP6V0B, H1-4, RPS3A, COL25A1, TMED10, NDUFC2, DSG2, ZFHX3, NDUFB9, YIPF5, KPNA6, USP1, PSAP, RPS7,
UGT3A1, SGPP1, TRAM1, CTSL, NQO1, LDHB, RPS18, LTAP1, RNF150, CTSZ, CDC50A, H2AZ1, OTULINL, SARAF, RAN, SNRPB, RACGAP1, SCD, FUCA2, NAA50, H2AC6, NOTCH2, COXFA4, ARL6IP1, EIF1AX,
CAP1, CLIC4, CCT4, SURF4, PEG10, H2AC19, TIMP2, FARP2, CD83, PRDX4, IARS2, FAU, PPIA, SLC35B2, AHCYL1, MYH10, PERP, TMED2, PIGK, AFDN, ACADM, LPL, BRI3BP, RPL27, TGFBR1
